CRCGN016_MCF10A.WT.HP_24H:P15
Homo sapiens, Harmonizome dataset Carcinogenome Chemical Perturbation Carcinogenicity Signatures

5-nitro-o-anisidine 11.01 um perturbation at 24 h in MCF10A.WT.HP (Carcinogenome)

Set type: small molecule perturbation
Association: gene-small molecule perturbation associations by differential expression of gene following small molecule perturbation
Measurement: gene expression by L1000 assay

Increased expression (18):
SPAG4, CASP2, HBA1, ST6GALNAC2, AGR2, DYRK3, SSR3, LYRM1, CEBPD, CDCA4, COMP, NUTF2, KDM5A, DHRS2, TBX2, TUBA3E, SATB1, GLOD4

Decreased expression (14):
- MRPS2 (mitochondrial ribosomal protein S2)
- COG2 (component of oligomeric golgi complex 2)
- ISOC1 (isochorismatase domain containing 1)
- LAP3 (leucine aminopeptidase 3)
- CRK (CRK proto-oncogene, adaptor protein)
- BPHL (biphenyl hydrolase like)
- TMEM115 (transmembrane protein 115)
- PPP1R26 (protein phosphatase 1 regulatory subunit 26)
- IFRD2 (interferon related developmental regulator 2)
- PAEP (progestagen associated endometrial protein)
- BRINP3 (BMP/retinoic acid inducible neural specific 3)
- MAGI1 (membrane associated guanylate kinase, WW and PDZ domain containing 1)
- SEC16A (SEC16 homolog A, endoplasmic reticulum export factor)
- CCL4 (C-C motif chemokine ligand 4)
